SP2 (DataSet_02_42)
Homo sapiens, KnockTF

Method: differential expression after knockdown or knockout of a transcription factor or cofactor; direction is not given

Most changed genes, in the source's order (500):
BMP7, ANKRD18A, ZNF704, SAG, ATP6V1G2, TFEC, LAMA2, TFF3, CHRFAM7A, PDGFRB, CACNG7, ACTL9, STOX2, COL16A1, EFEMP1, TMEM108, TRIM6-TRIM34, MTUS2, LIN7A, BCL11A, GPR171, CYP4X1, NAALADL2, PAX5, RASGRF1,
PARVG, LRRC19, ADAMTS1, LRP2, PAPSS2, CELA2A, MIR17HG, LMO3, DTX1, DNAH6, CHIT1, USH2A, SERPINE2, FCRL3, PAK3, FMN2, ASB5, IGFBP2, GRAMD1B, RAX, CYP4F2, WFIKKN2, GPX2, EPB41L4A, FAM20C,
AQP6, SAMD5, H4C12, DNAJB13, RAET1K, CMTM2, B4GALT6, OLFM4, TMEM40, CD36, BNC2, ZNF385B, PIGR, OXER1, DCC, KRT42P, ADAM28, SIDT1, LMAN1L, ZNF135, PCLO, LOC100130950, CADPS, SYCP3, GRIK2,
LRTM2, CD300A, LIPC, H1-0, SOX7, RND3, GPHA2, CCDC68, ADAM32, CALCRL, SNAP91, PRTG, GRAMD2A, HKDC1, CTRC, NRG2, NOS1, CPA5, BASP1, MTUS1, XIRP1, RSPH10B2, SNRPN, ST3GAL6, MPPED2,
SLC19A3, GALNT13, CXCR2, SLC13A5, ATP2C2, FLI1, DNAJB7, IL1B, RAPGEF4, PLPP1, RARRES1, CYP17A1, GFPT2, LPP, MYT1L, TAC4, IRF8, ILDR1, CYP46A1, PRRX1, DPP6, SLC25A27, GSDMA, TMEM26, PGBD3,
CCN6, MYL7, PGC, HRH3, VWF, KLK3, PNMA2, RBP3, COL1A2, KLK4, FAM170B, SOX9, ARHGEF4, NOVA1, EPHA1, NDST3, GASK1B, OR1F2P, PSG3, CPZ, LPAR6, IL20RA, PSG6, CHRNA3, SPP1,
SGCE, LRRC2, SIGLEC6, A2M, SPOCK1, EVPL, TBX5, MRO, RSPH10B, DPYSL5, NEK10, SIGLEC5, FBN3, CD300C, ALDOB, UNC5B, NID1, GPX5, NRXN3, GATA3, DMBT1, PKD2L2, TMEM229B, KCNG1, JCHAIN,
NRXN1, NKD1, CCDC141, VXN, ZBTB7C, GJB5, LEMD1, LGMN, TNC, PAG1, SLC47A1, KRT78, ZHX2, SYCN, ARSI, KRT17, SLC5A9, LEFTY2, TRIM31, STYXL2, PKHD1L1, FLJ21408, OR10G3, RNF222, LINC03040,
WWTR1, NOX4, LILRB1, B3GAT1, OTOF, NTNG1, SPON1, DNAI7, SDK1, SPAG17, DNAH12, ENPP2, PLCB4, SELPLG, GPM6B, ST6GAL2, B3GNT7, SRL, COL25A1, DBIL5P2, ADRA2B, SOX30, PROK1, SLIT2, SLC9A9,
FZD3, CLDN14, ATXN1, EPHA2, ACOX2, IGDCC3, INSYN2B, PRSS1, CREB3L3, PLA2G4A, EPS8, SLC38A11, OR2T5, RARRES2, BARX1, PRSS2, FMO1, ITGBL1, TSSK2, CMTM7, CFTR, NR5A2, TAFA2, RNF126P1, CELSR1,
INSL3, PDGFRA, PSG4, OCLM, PI16, MMP2, ESR1, SEPTIN3, TIMP3, ISM2, HOXA3, RIPOR2, F13A1, STARD13, GNAT2, HOOK1, ABCG5, SYT8, CACNA1C, SCN3A, ABI3BP, CALB2, ABCA13, CCDC73, ARHGEF15,
NEURL1B, DIRAS3, PKD1L2, GRID1, SCARNA16, GLOD5, IL6R, OPN1SW, AGR2, OR1D2, HMOX1, PSG1, RGS13, NTN1, TMEM163, LRRTM4, LAMB3, TYROBP, CYP26B1, PTPRZ1, WFS1, CHRM1, AMZ1, PDE1A, EPHA8,
TOX2, RPRML, HSD3B1, SAMD11, SPRR2D, CPN1, NEURL3, PRSS22, SH2D7, RTL5, ARSD, LFNG, HECW2, OLAH, BMP6, LILRA2, TBX15, MEIG1, LRRC25, NOD2, LYNX1, C4BPA, KLRG2, FPGT-TNNI3K, WNT5A,
STEAP4, PLAC8, CATSPERT, B3GALT2, GLB1L3, SH2D1A, KRT73, TBC1D28, SLC35F1, PRPS1L1, ITGB5, SIGLEC14, KLHDC7B, SAMD13, MYBPC3, ALPK3, ALPK2, PCDHA10, RGS1, MRGPRG, RPSAP52, LRRTM1, PODNL1, DUOXA1, MCHR1,
SYTL5, FER1L6, TFAP2C, TSPAN8, REN, PIWIL3, CACNA2D4, PAEP, RBPJL, RAB33A, OLFML2A, JAG1, OLFML1, FGD3, LOC100422737, SHD, SLC4A4, SULT2A1, EPSTI1, ARK2C, FZD6, TMEM220, JAKMIP3, GOLGA6B, PTX4,
LOC283332, TIMP4, CALY, MUC4, SLC14A1, CFP, LOC641367, GAS7, KCNIP4, PROZ, COL9A1, PLD4, GPX3, C3, SLC9A7, SAMD12, FCGR2B, OR2AG2, CABP7, CHADL, KLHL38, EYS, TCL1B, TSPAN18, F10,
UPP1, SCARNA13, TREM1, CLSTN2, GJB3, SELENOV, PCDH7, CRIP2, TLE2, ABLIM3, TTLL9, PAQR5, SIX3, PTPRD, PPP1R3A, CXXC4, PODN, MUC6, MAFB, LOC100132215, UTS2R, ZNF843, NPM2, S100A14, ARPP21,
WDR38, FABP6, APP, LENEP, ANKRD53, POU5F1P3, OSBPL1A, FAM161A, GADD45B, CCDC80, PALLD, ART3, MAP1S, POLR2J2, PRSS8, LMCD1, CRTAC1, KLF8, LILRB5, VIPR1, OLFML3, LRRC1, GPR65, JAML, JCAD,
CPLX4, NPR1, CTNND2, KSR2, ANGPTL7, RCAN2, EVC2, KLHDC7A, WNT7B, KCNMB2, LTA, LOC284344, ABCC3, SLC16A9, ROCK1P1, ATP8A1, SYNGR4, MCOLN3, SLC6A4, MS4A14, TMEM125, LRGUK, ATP2A1, ANKK1, SRGAP3,
FXYD3, SNHG3, SLC6A13, TMEM119, TNFRSF11A, TMEM151A, IGLL5, ABCC2, VAV3, KCNH1, ADAMTS5, SHANK2, KCNV2, LRRC34, CFAP96, HBB, POU3F2, HRCT1, CBLN1, HAS1, DYNLT2, OR6M1, LYPD5, SYS1-DBNDD2, ABCG2
